# 1-Naphthyl Isothiocyanate-30 mg/kg in Corn Oil-Rat-Kidney-1d

Organism: Rattus norvegicus
Source: Enrichr library DrugMatrix
Set type: genes differentially expressed in rat or human cells and tissues after a compound
Resource: https://ntp.niehs.nih.gov/drugmatrix/

Up-regulated or higher (312):
Sec23b, Clcnka, Atp5f1d, P2rx2, Swi5, Pklr, Ephx1, Hpn, Gstp1, Selenbp1, Adora3, Dhtkd1, Lrp2, Pkd2, Perp, Pld2, Rmnd5a, Vps51, Papss1, Pgap6, Rpl6, Aifm1, Ndrg1, Ppm1f, Pum2,
Mlycd, Acsl4, Lamp1, Mgat1, Trim28, Ctsh, Ppp2cb, Plaat3, Dcxr, Ndufb11, Sars1, Mgp, Hrg, Gpha2, Acox1, Trir, Nat8f3, Cth, Hspa8, Spon2, Scn4a, Prss8, Id3, Capn15, Glb1,
Ccni, Gdi2, Hibadh, Tpcn1, Ndufb8, S100b, Ddr1, Mrps5, Decr1, Fam111a, Pecr, Pccb, Slc3a1, Acyp1, Leng9, Asic3, Cd40, Ak3, Adra1b, Mmp2, Mrfap1, Crmp1, Slc7a12, Hipk1, Usp5,
Cyp4b1, Csad, Cops6, G0s2, Mgst1, Wbp2, Minpp1, Kcnt1, Spag9, Ptpa, Pck1, Popdc2, Cyp1b1, Slc27a2, Slc25a45, Gclm, Tns1, Brd2, UGT1A6, Comt, Rrp7a, Lrpap1, Muc17, Spp2, Chst10,
Abtb2, Sert1, Ren, Akr7a3, Slc14a2, Abhd8, Dusp7, Osgin1, Slc22a5, Il2rb, Hrk, Odc1, Fbln5, Hand1, Haao, Psma1, Vdr, Khk, Mpc1, Rnf5, Banf1, Snx3, Guk1, Mgat3, Ssna1,
Pip5k1c, Taf4, Slc28a1, Src, Degs1, Ubald1, Paxx, Dynll1, Cyp1a1, Adora1, Tepsin, Rpl10, Dusp2, Gatm, Cdk5, Hmga2, Hacl1, Gldc, Nipsnap1, Iah1, Copb2, Tomm22, Hsd17b10, Vamp2, Igfbp3,
G6pc1, Pmp22, Nptxr, Pbld1, Polr2i, Gsta3, Alpk3, Herpud1, Abcc4, Bsg, Kcna2, Atp5f1a, Tsc22d1, Selenop, Aif1, Mllt6, Acy1, Mccc1, Prlr, Pdk2, Rapgef5, Myo9b, Gnb1, Lamtor4, Asxl1,
Kmt2b, Rps5, Slpi, Sstr2, Sod1, Fhl1, Tmbim6, Hadh, Nlgn2, Araf, Baat, Hcfc1r1, Agxt2, Bok, Mag, Lypla2, Ugdh, Gpx2, Tmem150a, Cog4, Slc38a2, Slc22a12, Ibsp, Srrm2, Calm3,
Tln2, Esd, Isg20l1, Pabir1, Med1, Rnasek, Chd1l, Dpp4, Pcmtd2, Fth1, Hexa, Grhpr, Tsku, Tacr1, Grn, Csrp1, Pnpla2, Tent4b, Tle5, Arfgef1, Trnt1, Rdh16, Ethe1, Acsm2, Cdv3l1,
Clcn1, Katnbl1, Slc37a4, Olr1, Anapc2, Cib1, Suox, Slc22a2, Usp2, Akr1b1, Shmt2, C1h11orf58, Fzd5, Cx3cl1, Galnt11, Pcsk7, Maf, Rbm39, Gsr, Slc29a3, Dapk1, Sh2b1, Rida, Cryab, Kti12,
Gga3, Hfe, Tpd52l2, Myo9a, Dst, Kiaa1191, Eif3h, Ivns1abp, Tnf, Smad5, RGD1564906, Ctsd, Foxn3, Foxa3, Vdac2, Tcea3, Gpx3, Lage3, Ghdc, Retsat, Vipr1, Baz1b, Inpp5b, Tpt1, Gatad2b,
Srsf5, Smc3, Npc2, Ndufa5, Prpsap2, Slc4a1, Setd1a, Hal, Inmt, Hddc3, Taldo1, Gk, Rai14, Plat, Serpini2, Drd5, Inhbe, Ndufs7, Atp2b1, Snn, Glod5, Akap4, Slk, Suclg1, Clybl,
Isyna1, P4hb, Faap24, Ceacam9, Ptpn7, Sparc, Cyp2e1, Lsm5, Acsl3, Hspa5, Mrps30, Ppp4r3a

Down-regulated or lower (288):
Aadat Abhd14b Acadl Acadm Actl6a Akr1a1 Alas2 Aldh6a1 Ammecr1l Anapc11 Ankmy2 Ankrd13c Anpep Anxa1 Apcs Arhgef12 Arl2bp Atp1b1 Atp5f1c Atp5mc1 Atp5mc2 Atp5mc3 Atp5mf Atp5po Atp6ap2
Atp6v1c1 Atp6v1h Babam2 Bach1 Bckdhb Bex3 Bpnt1 Bri3 Btf3 C10h5orf15 C18h18orf32 C5h1orf210 Ca2 Calm2 Cct2 Cdc50a Cdc5l Cdh1 Cela1 Cfl1 Churc1 Cideb Cisd1 Cisd3 Clk2
Cln6 Clp1 Cltrn Cmbl Cmpk1 Cndp1 Cnn3 Commd8 Coprs Cops9 Cox14 Cox5a Cox7b Cstb Ctla2a Ctnnal1 Cul3 Cwc27 Cyb5a Cycs Dcn Ddc Ddx6 Defb1 Dlg1
Dnpep Dnttip2 Dpp7 Dram2 Dus1l Dusp11 Echdc2 Eef1b2 Egf Eif2s1 Eif2s2 Eif5 Epcam Ephx2 Eps8 Espn Exosc4 Ezr Fahd2a Fam120a Fam98a Fbxo22 Fbxw5 Fcgrt Fibp
Fxyd2 Gatad1 Gbe1 Gclc Ggh Gphra Grpel1 Gsta2 Gucy1b2 Hadhb Hao2 HIAT1 Hmgn1 Hnrnpk Hprt1 Hsbp1 Hspe1 Igfbp5 Immt Itm2c Itpa Kat2b Kdelr1 Pnp Kmt5a
Lactb2 Laptm4b Ldhb LOC100910973 LOC690109 Lsm14a Ltap1 Lyz2 Macrod1 Manba Mdh2 Mims1 Mrpl15 Mrpl16 Mrpl17 Mrpl28 Mrps35 Mrps7 Mtarc2 Mtch2 Mtx2 Naxd Ncbp1 Ndfip1 Ndufa3
Ndufb7 Ndufs6 Nedd8 Nfe2l2 Nnt Nptn Nsmaf Nudt16l1 Nudt7 Pacc1 Pah Pdcd6ip Pfdn5 Pgcka1 Pgk1 Phb2 Plac8 Plpp2 Pmpca Pnrc1 Ppp1r1a Prdx2 Prodh2 Prph Psat1
Psma5 Psma6 Psmb3 Psmb4 Psmc2 Psmd12 Psme1 Psph Ptgds Pts Pttg1ip Rab29 Rab5if Rack1 Ran Rbbp6 Rbis Rbm8a Rbp1 RGD1561181 Rnf7 Rpl12 Rpl21 Rpl23 Rpl32
Rpl35a Rps10 Rps15 Rps17 Rps3a Rps6 Rps7-ps20 Rps8 Rpsa RT1-Da Rtl8a S100a16 Sae1 Scoc Sdf2l1 Sdhb Sdhd Selenof Selenoh Selenow Sephs1 Sesn1 Slc17a5 Slc19a1 Slc22a18
Slc25a3 Slc25a30 Slc25a4 Slc2a5 Slc4a4 Sod2 Son Sostdc1 Stmn1 Stt3b Sub1 Sult1c2a Sumo3 Tagln2 Tarbp2 Tbca Tff3 Tfrc Tgoln2 Thada Timm23 Tjp1 Tmed10 Tmed2 Tmed7
Tmem126a Tmem134 Tmem14c Tmem183a Tmem256 Tmem50a Tnfsf13 Tollip Tprg1l Tram1 Tsen34 Tspan12 Tspan3 Tst Tuba1b Tubb4b Txndc12 Txnip Uba2 Ube2r2 Ubl3 Uhrf2 Umod Unc50 Uqcc2
Uqcrh Urod Use1 Uso1 Usp3 Vdac3 Washc3 Wdfy1 Xylb Ybx1 Ybx3 Zdhhc16 Zfand6
